CPC001 HA1E 24H-lobelanidine hydrochloride-10.0
Homo sapiens, Enrichr library LINCS L1000 Chem Pert

Set type: genes differentially expressed after treatment with a drug or compound
Resource: https://clue.io/

Up-regulated or higher (85):
SNAP25, PGRMC1, ASMT, KNG1, KCNN2, PGGHG, TAF6, CYP2E1, RBKS, CHRM3, SPICE1, DCTN1, PTMA, GHITM, ARSD, CCND2, ENDOU, RPA1, SIGLEC8, RPL18, CAPG, PUS7L, ATG12, TADA3, ECPAS,
UBR7, IER3, RNF167, P2RY13, KDM4A, OSBPL7, DLD, INO80B, ATP1B1, TNNT1, NR4A2, ABAT, RPL23AP7, SNTB2, GFUS, PCBD1, NPRL3, NFIB, REEP4, RAD50, HDGFL3, ESR1, DCSTAMP, ZNF10, SNX11,
NPEPL1, CD93, FERMT2, IDH1, IFT122, CDC42, PEBP1, FZR1, CAST, ABCB6, MSX1, TAPBPL, ABCA1, PPBP, APLNR, NRXN2, POU4F3, SEC61A2, DEFB1, PSG3, AAK1, EPHX2, CAPN6, ASPN, TAF1A,
HSPA13, KIAA0509, YME1L1, PLEKHH3, MPP3, IKBKE, ITGB1BP1, KCNK7, RREB1, MOG

Down-regulated or lower (60):
REX1BD, AGK, CDK10, B9D2, COLGALT2, CYP2W1, EIF5B, BEX4, IGFBP2, ASB8, GULP1, PTPN21, CTDP1, NOTCH2, BNC2, CTDSP1, PTGS1, BCR, NALF2, MTMR1, KLK13, NOS2, ATP2C1, DYRK1B, CSGALNACT2,
ATP2B3, KIF5C, DNAL4, NTRK2, ADAM18, BCLAF1, GAPDH, DLEC1, ING1, CDC5L, RAP2C, APRT, AKR1C1, JUN, ALOX5AP, EXOC7, NRP1, UBE2J1, CBFA2T2, NRG1, PPIG, HNRNPA3, MLLT10, HSBP1, CD164,
DSCR4, HMOX1, APC2, BRD4, BPESC1, ABCB6, B4GALT7, PRB1, HHEX, MAP3K4
